# CPC005 A549 24H-trimeprazine tartrate-10.0

Organism: Homo sapiens
Source: Enrichr library LINCS L1000 Chem Pert
Set type: genes differentially expressed after treatment with a drug or compound
Resource: https://clue.io/

Up-regulated or higher (60):
LOC440434, IL1R2, HUS1, MSH6, EP400, HBB, NAXD, GUF1, IL16, CDC14A, ADRA1A, ZWINT, FOXG1, CA12, DDX27, OGFOD1, DNAJC9, IREB2, GALNT10, AKR1C1, CDC20, KLHDC8A, KRT31, CLCN7, CIZ1,
DSG2, CLTA, ARID4B, TLR5, ETS2, IRF1, AMOT, AKAP13, STK39, CACYBP, BATF, TG, NPAS1, ZXDC, GMNN, ZWILCH, NAV2, CHRDL1, NOTCH1, PRKX, FN1, ARHGAP28, CBLL1, BTF3P11, ASMT,
ASPH, PGM5, DNAJC6, ARHGAP33, PPP2R5B, ZXDB, GHR, INF2, ANK1, ZNF329

Down-regulated or lower (18):
- BOP1 (BOP1 ribosomal biogenesis factor)
- DOCK6 (dedicator of cytokinesis 6)
- RB1 (RB transcriptional corepressor 1)
- KLHL9 (kelch like family member 9)
- DDX28 (DEAD-box helicase 28)
- TRAM2 (translocation associated membrane protein 2)
- ALDH7A1 (aldehyde dehydrogenase 7 family member A1)
- APOOL (apolipoprotein O like)
- APOF (apolipoprotein F)
- CTTN (cortactin)
- ADRA2B (adrenoceptor alpha 2B)
- AQP9 (aquaporin 9)
- BLK (BLK proto-oncogene, Src family tyrosine kinase)
- C6orf62 (chromosome 6 open reading frame 62)
- KIF14 (kinesin family member 14)
- CFLAR (CASP8 and FADD like apoptosis regulator)
- FDFT1 (farnesyl-diphosphate farnesyltransferase 1)
- ATP2B3 (ATPase plasma membrane Ca2+ transporting 3)
